GSE147876,GSE147877 4 V 6 ENZALUTAMIDE HUMAN
Homo sapiens, Enrichr library RummaGEO DrugPerturbations 2025

Study: GSE147876, GSE147877
Set type: genes differentially expressed after treatment with a drug or compound
Resource: https://rummageo.com/

Up-regulated or higher (1073):
ITPR2, SDHC, ABCA7, SSTR1, TMEM59, ATP6V0A1, ALDH2, ITPRID2, PDZD11, ZSWIM6, BCORL1, ITGB4, TRNP1, BACC1, PAX1, HINT1, ZMAT1, UBTD2, ARL8B, IQGAP3, RPL39, TRAPPC12, SLC26A6, MPZ, BRK1,
SEC61B, SIRT2, KIFAP3, ENHO, TMSB10, MEGF6, PRKD3, ARSK, SLPI, CLIP2, RTN3, CSGALNACT2, TP53I13, ZNF250, SERINC1, ATP2B4, FAN1, NUDT19, HADHA, SLFN5, POLR1A, PARK7, DENND10, RPS27A, TXN2,
DALRD3, MLF1, ITGA6, LLGL1, ZDHHC18, TENM2, IPO9, THNSL2, SC5D, RPN2, CTC1, MTF2, MAN1B1, COPA, PDE4DIP, SORT1, TMEM185A, EIF2B4, SLC1A4, IGFBP5, SLC66A3, CCDC71, HAP1, ZC2HC1A, SUN1,
IMMT, SELENOW, OCEL1, FA2H, FGFR1, AMIGO1, RPS27, LGR4, POLR2J, RPS7, DPYSL2, NAV2, NGLY1, SLC25A21, IL17RD, RMP64, LYPD6, PREX1, ACADVL, ADAM15, DTX3, NECTIN3, SERPINE2, SESN3, LDOC1,
SLC25A44, PCNX2, EAF1, EFR3B, KCNJ12, DENND1B, NOXA1, PER1, RPLP1, STXBP1, DENND5A, CMTM6, NEFL, CREG1, SFT2D1, XPR1, SLC1A1, LOC102724428, FLNA, CIRBP, EOLA2, KHNYN, AFF2, ATP1B3, DHX40,
RPL31, TRAPPC9, ZDHHC4, GLYATL2, TMEM181, LTBP1, COL5A1, ISOC1, FBLN1, TMEM125, L1CAM, ERO1B, SLC4A4, MKNK1, AREG, MTOR, TMTC1, IFT80, TTC9, SEMA6C, WSCD1, TENT5C, ACAD8, SRGAP2, RPSA2,
GPC4, PNMA3, BTBD3, CORO1A, TMPRSS2, IRF7, USP11, CPE, HSD17B4, HTRA1, GPC1, EPHB1, BACE1, TMEM158, OTUD7A, RNF123, NLGN2, QKI, NRDC, DPYSL5, CITED2, TTC34, LY6E, EPOR, RIMS4,
DMXL2, INPP4A, PCBP3, GSTT2B, TP53INP2, GPATCH2L, OCRL, RYBP, PLEKHA8, MYBL1, CSRNP1, RIC3, ABHD10, PRDX1, NDUFB2, EPHA4, TLN2, NPC1, PDZD4, PPP3CB, FNBP1, REEP1, WDR19, ATP10D, PNRC2,
RPIA, MARCKSL1, GSTM2, HS6ST2, KIF1A, OPTN, DOCK1, MRGPRF, RET, GADD45A, KIAA2013, TLL2, H2AZ2, SLC2A8, PSME1, ARMCX3, PPIB, MEGF8, LAPTM4A, NKD2, SNAPIN, RBM11, GLDC, LPL, COX7A2,
GLCCI1, PIK3R3, SERPINI1, ABCA5, CKMT1B, TENT5A, ACTN2, APH1A, RAB1A, SORL1, LMBR1, CCDC120, MAT2A, PPM1L, FAM199X, CCNL2, IRF2BP2, HDAC6, CDC20, TWSG1, ENO2, APBB1, UBB, ARRDC1, EIF5,
TNIK, SEMA4F, NAP1L3, NEXMIF, GASK1B, RPS6KA2, MAGEA3, SDCBP, DYRK3, NDUFB1, SPTBN1, SELENON, STIM2, HNRNPUL2, HSF2, EPHB2, CYP2C9, PXK, TOMM7, MCRIP1, PCNX1, SRR, CDKL5, WNT5A, TAX1BP3,
SERTAD1, SEC22B, UNC13B, BRINP2, CCDC69, ROCK2, BMERB1, SLC25A14, RAB30, ARAF, TBC1D20, NEURL1B, RHOA, EIF1, CYFIP2, FAM13B, ANP32E, IGSF8, RMC1, ADIRF, NIT2, TSPAN7, COX7C, EPHA10, HEATR5A,
SLC36A1, CD47, PLS1, RTL5, MAN1C1, SLC6A8, DSTYK, ZKSCAN2, FAM110B, CD40, CTSF, ERV3-1, HEXIM1, GPATCH11, ZSCAN18, EPB41L3, NREP, CAMTA1, TAF1, ANO10, SEPTIN7, HSP90B1, CRIM1, RMND5A, STMN1,
STAT5B, ETHE1, ZBTB11, AP2B1, EDEM1, HYAL2, ATAD2B, STRIP2, SMOC2, TMSB15B, POU3F1, PUM2, DENND2B, MAGED1, PHLDB2, YIPF6, SCAP, IFT172, MDH1, LMTK3, LAMB1, TUBB3, TMEM9, GABRG3, ADAM23,
ASPH, NRSN2, STARD9, ATP13A2, INTS3, TCEAL2, GLCE, POU3F2, GOPC, SPTAN1, CHCHD2, SNX10, GNAO1, CIB2, GPR153, PRCP, TMOD2, NBDY, RALGAPA2, PCYOX1, LZTS3, KHK, SLC2A13, EGLN3, SLC4A11,
IRF6, SYP, GNB5, MOSPD1, VTA1, ZNF445, SLC30A3, LDLRAD4, YIPF4, CDH24, MAP1LC3B, UBE2D4, TUBG2, RIMS1, RSBN1, APBB2, INSIG1, STRN, MAPRE3, GALNT15, PSMD10, CTNNBIP1, C1GALT1, LAPTM4B, ASAP3,
STIMATE, SEC24C, RPS12, ADGRB2, THADA, IFT52, ZNF165, SLC18B1, MCFD2, ADRB2, RSRP1, CDON, PABPC5, NCOA4, ZNF596, CNTN5, SCAPER, ABLIM2, ARMCX4, COXFA4, PYGB, PKIA, ZNF778, CKS1B, FBXO2,
MIS12, FBLN2, MAST4, FUNDC2, GTF3C2, C3orf70, B3GAT3, DELE1, EMC9, LRATD1, MTFR1L, STXBP5, CD81, ATRAID, PGM1, TBX3, EEF1A1, SLC23A1, SLC4A8, AHI1, EFNB2, SPIN4, PLP2, EGFL7, UBXN2B,
CETN2, NRXN3, CHCHD7, CEPT1, SLC25A39, PIAS3, MGST3, OTUD3, LRPAP1, LRRN1, PSMD4, CHPT1, NBPF10, PRAF2, RECK, ATP6V0B, FANCB, KIAA0319, WDR44, TRIB2, CACNA2D2, METAP2, INTS7, GM2A, CA8,
GAGE12G, E2F6, ZC3H12B, LARP6, CYFIP1, SLC9A7, DPYSL4, SLC2A9, TUBGCP5, RPS13, ID3, CEP170, TXNIP, BLVRA, RPL36A-HNRNPH2, IFT122, GAGE12F, ACOT4, CHD1L, IL13RA1, ZNF292, TIPARP, PRKAR2B, RNASE3, TBC1D2B,
RBM5, VWDE, KNL1, CD164L2, PLAAT3, DDOST, TTC13, ZSWIM5, WLS, COX6C, PPIP5K2, RPS21, DGKG, SAMHD1, POC1A, UBL5, PMVK, SMARCD3, SF3B5, MYL6, CACFD1, NPTXR, SORBS1, ABCC8, GLUL,
VPS39, NPHP4, CLTCL1, LMNB2, NFASC, MICOS10, UNC5B, MAGEA10, TOP2A, CALM1, NDUFAB1, NECAP2, BMP8A, BAIAP3, ALDH7A1, HELZ2, B2M, FBXO42, TSPAN6, RTKN2, SLX1A, GJD3, LYRM2, GPR137C, TP53I11,
SFTPA2, ARHGEF17, ZSWIM8, ONECUT2, PLEKHO1, TMEM38B, RETSAT, OAT, SNX17, UQCRH, TRPT1, P3H3, HFM1, TMEM128, INPP5B, OPLAH, ASH1L, MYL12A, TNKS, SCAMP5, CTNNB1, CNOT8, TLE1, SLC35F3, LTA4H,
ZC4H2, APLP2, SIPA1L2, UBA1, FER, NAP1L2, SCML1, HINT2, TMEM18, TINF2, HTATIP2, AFDN, RNF146, TBX20, ENTREP2, LGALSL, POU4F1, STIL, TGFBR3, CHRDL1, TRAPPC3, ARPC5, TTF2, PDIA4, DAG1,
ID2, CCNC, RGL3, HEATR5B, DHRS1, NBAS, TBC1D13, FOS, HMGB3, B4GALT5, STAC, WWC3, PHF10, NPC2, DIP2C, IDS, CCDC28B, SLC22A17, ATRN, KDM6A, SCPEP1, ADARB2, HADHB, ULBP2, PRKD2,
RNPEP, RGS7BP, BTG1, KLHL7, CTSV, TMCO1, SALL2, RFX3, PADI2, CORIN, PHKA2, SLC9A5, MMD, ZNF629, PLGLB1, SH3RF1, GDI1, KPNA2, ABCD3, HDAC1, TNFRSF12A, TPPP, PSMB4, HTATSF1, NT5DC1,
RRAGC, FUBP1, ABCD4, ZNF516, BSN, COPG2, NBPF1, TMCC2, ARNT2, NUDT11, SEPTIN3, FAM89A, GPRIN1, PIM2, MDN1, TAGLN2, GLB1, BEX5, TANC2, PDE6D, EDA, SEC61G, HPSE, GPC3, PBRM1,
MAPKAPK2, ABI2, STT3B, HABP4, PLXNA3, ADCY1, SZT2, POGZ, MAD2L2, TMEM59L, RPL22, TRPC1, LRCH4, NBPF20, SZRD1, ADRA2C, CENPB, GCA, TMEM106C, POLE4, KIAA0319L, PEA15, ARHGAP30, ZNF703, HMG20A,
PLGLB2, KIF3B, GMCL1, MANF, TARBP1, RTN1, HSPA12A, RNGTT, IPO13, TP53I3, FAM120C, RPS19, CCN3, RPL15, KCNH3, C1orf53, UQCRQ, CSRNP2, RHOB, CHSY3, APP, PSMB1, ITPR1, NFKBIZ, AGPAT4,
HSPA5, ADGRV1, NHS, SLC2A6, TMED5, TNFRSF10D, SFXN5, NEO1, TAPT1, TEX261, JUN, GDPD5, INTS6L, GGCX, SIRT1, CCNB1IP1, CTR9, LBR, RRAGA, GON4L, UXT, OBSL1, GCH1, CYSTM1, CGGBP1,
WDCP, LIN7A, IER5, GGH, CNIH4, NKX3-1, B4GALT3, FYN, LIFR, PRPS2, RAB3IP, NXN, KCNC3, ANKRD50, PPIA, RTN4RL1, TRAM2, LRRN2, GOLIM4, XPC, RNF103, RAB39B, IGBP1, P3H1, C2orf81,
NAB1, CEP85, SUSD6, GNAI2, KLHL29, PHYH, PSMB5, TMEM132B, ZNF275, LAGE3, NCAM1, KHDC4, TTLL11, CDKN2D, H6PD, TEF, PPP1R21, MRPL33, CCDC169-SOHLH2, VASH1, ZDBF2, IGFBP3, FAM149B1, ATP2B1, RTL8C,
H3-3B, CKS2, FXYD5, FARP2, EML4, EEPD1, STRADA, EPB41L2, SGCB, PRAC1, SDC2, MBOAT2, TIA1, TMEM132A, SEL1L, TEAD1, SLC25A24, ATP5F1E, STAT1, GOLGA6L10, MCUB, SFRP1, ZYG11B, MOB1A, SMIM10L2B,
INTS8, NENF, ADIPOR1, RPS14, HLA-DQB2, RASSF1, WDR6, PNRC1, ATP1B1, APLP1, BRSK1, POLGARF, PILRB, PLCG2, FBXO21, CDC25B, CYP26B1, COX8A, PPL, CCDC88A, RPS8, MFSD6, ALG6, BAMBI, FERMT2,
NDUFA1, BMP8B, DHFR, GNB1, GALNT10, IFNGR1, MAPRE1, UBR4, SLC22A31, GEN1, ATP6AP2, ITGA1, PAQR3, SLC30A6, SCD5, HSPG2, PCDH11X, KCNQ1, ARK2C, ACSL4, PLEKHB1, FAM20C, NDUFAF3, ADCY8, TMEM106B,
GGPS1, FBXO44, YBX2, KANK1, OGDHL, SOCS4, TUBA1A, DCXR, MATCAP2, COLEC12, ZNF41, SELENOK, CADM4, SLC66A2, SERPINH1, SH3GL2, LRP8, MYO1B, TMEM50B, RABGAP1L, CD99L2, NDN, LDLRAP1, BEX2, H3C13,
COL18A1, FAM135B, PDHB, MED14, LMO4, PNMA1, HIKESHI, CCSAP, NEK9, SCCPDH, ACAA2, PGK1, WDR47, USP4, KLF13, UBE2A, SNX12, KCTD3, CZIB, VPS13D, SSR4, GALNT6, SNED1, SF3B6, CCT4,
EFCAB14, FAM219A, RASSF4, PPARA, ABCC5, OSGEP, FRYL, ARF4, VCP, PHC2, RNF181, NPTX2, NAGK, ZMIZ2, GDAP1, HACE1, CHKA, EIF4E3, GDE1, C2orf68, METTL25B, EEF1B2, CHTOP, BMAL2, ZMYM1,
TP53INP1, BSDC1, PIGZ, DNAAF3, IAH1, EHF, USP48, NLGN1, AKR7A2, CLIC4, RPS20, GSTM3, SLC35A5, HMGN2, RPS6KA5, CELSR2, PLAAT1, ZNF496, SYN2, SSR2, VAMP2, SEMA3F, MCC, ABRAXAS1, LYST,
NFRKB, CYRIA, DCBLD1, FTL, HRNR, TLCD4, HACD3, LPIN2, PDGFD, KLF11, NXF1, INPP5F, TMEM50A, ZNF81, KIDINS220, WDR17, SLC38A10, KDM4A, KCTD21, CACNA1D, MYCBP2, DNAJC6, GABRE, C12orf75, GPR173,
RMDN3, SLC35D1, SNAP91, NRBP1, ANTXR1, MORF4L2, PLAGL1, LGALS8, CBL, NAT8, PIP5K1A, TMEM107, RTTN, TESK2, EVL, ANAPC11, YWHAQ, COPS8, NDUFB11, CCDC3, STX12, EXOC6B, AHNAK2, PPP1R12B, CLDND1,
ANGPTL6, STX7, CRTAC1, RND3, ZNF789, RNPC3, CHST2, SCRN1, TMEM214, NCKIPSD, ZNF117, MYL5, ST3GAL3, TAF9B, SEMA6A, COLEC11, ARMH4, PEG10, SETD2, PLPPR1, LGALS3BP, LPIN1, MCL1, FKBP1A, CSPG5,
OST4, FAAP20, SQSTM1, DDX1, NBPF3, SVBP, CD24, MAP3K21, BRD8, MAGED2, CRELD2, SCAMP2, MYO1D, CAMK2N1, TMSB4X, HP1BP3, ZNG1E, PDIA6, RAD54L2, RER1, EFNB1, GRB10, ULK2

Down-regulated or lower (863):
BCR, BCL11B, GDI2, RGL2, YDJC, TMEM140, FNDC3B, CUL4B, SETD7, DCTN2, SCAF11, NFKB1, UNC5A, CLIP1, MAL2, MMP13, DHX37, SBNO1, TBC1D22A, B4GALT1, ESRP1, TSLIG3C, PEG3, ELOVL5, MTERF4,
PLCB4, TGM6, DUSP16, SEC14L3, GRHL2, GTF3C6, RCC1L, PTPN11, SYNGR2, ZBTB43, C1orf116, PKN1, RILPL1, DOT1L, NCR3LG1, MCTP2, GTF2H2C, PYM1, TNFRSF19, EPB41L4B, RAPGEF3, PBX2, VPS35L, NDUFAF6, CASP4,
FTO, LONP1, C1QTNF6, BAIAP2, FAM216A, RPL7L1, PPP1R12A, TOX4, MDK, COBLL1, ADGRG1, KRT2, CAMSAP1, DDX55, RNASEH1, ELL2, NUDT16, ADRA2A, LAMA4, MRPS18B, SH2D4A, SNU13, CCNI, TBC1D30, PSME3IP1,
BDP1, PDCD11, SCNN1A, ECI2, SMIM3, TRIM26, RABEP2, H2BC12, CFLAR, ZNF300, TLCD2, PDCD4, PITRM1, SLC45A3, LRP12, MRPS35, ZHX2, ARHGAP10, PSD3, LPAR3, ATIC, TBL1XR1, UBE2E1, TNFRSF1A, BTN3A3,
CLCN3, PPFIA2, LAMP1, SLC20A2, MCM3, LONRF1, MRPL32, ARHGAP6, FAM120A, GCN1, HOOK2, SH3TC1, RRS1, PTK6, CDC5L, STEAP1, CLN3, FAXDC2, HIP1R, MLEC, NELFCD, CEBPG, SPRYD4, CHORDC1, BDH1,
CDC45, SPTBN2, ZNF598, DSPP, NFX1, TULP4, DNAJA3, MAOA, TXN2, ZFP91, DNAJC1, TAOK3, VPS52, EXPH5, SEPTIN11, GTPBP4, PROC, NAT10, NUDT3, GGCT, GUCY1A1, DENR, LMNB1, PCDHB16, TMED3,
RSL1D1, PEX26, EEF2K, MYO1E, HPS4, BICD1, MSMB, HSPA4, MRPS34, PNPLA7, ZP2, ZMYND8, SLC43A1, RAB29, ZFY, MRPS27, SEMA4A, TRPV6, ZP3, TRABD, MAPK13, TFPI, H1-2, SLC22A3, METTL16,
GASK1A, TMC4, APOL2, PAGE1, ZNF480, CCDC149, TCEA3, ACSM3, ABAT, BRIX1, METTL2B, NSMCE1, ZNF677, SPATA31H1, RBBP6, CFDP1, TENM1, H3C7, EVPL, PHF3, EFS, HMMR, ZFAND3, PLIN3, MTG2,
ABCB6, MARVELD2, LARP4B, NIPAL2, ABCC11, ARL6IP4, BMPR2, AK4, PLEKHH1, CHD3, TSR1, TMT1A, COL9A2, UQCRFS1, BLTP3A, SLC7A1, CARM1, SYTL1, SLC1A5, ZNF512, ASPHD1, GPRIN2, STK11, DHRS7, SRSF9,
USP32, PLPP1, FECH, GCC2, CKAP4, PARP9, TLK1, MON2, MRPL39, ZG16B, BTN3A1, CDKN2A, L3MBTL3, NUP188, GFM2, MBTD1, CNBP, RAB7A, SAMD13, PRRT1B, THRB, PRKAA1, NFIB, HSD3B7, EIF3B,
FKBP4, SESN1, IQANK1, CDK8, IL36RN, AHNAK, ZNF544, SLC44A4, DSG2, PALS1, TRIM14, NCKAP5, HNRNPA1, TBC1D1, UBE2Z, MTHFD1L, EPN3, CSRNP3, UFC1, SPATS2, TTC39A, CCND1, GNG5, TACC2, PRKCSH,
TDG, CAMKK2, NSUN2, LEO1, ARPC5L, GSR, MDM2, SLC39A9, MYO18A, PLA2G4F, RNF10, CCNH, CC2D2A, EFNA5, ECPAS, SNUPN, IGF2R, CACNA1H, TMEM184A, MIPOL1, MGST2, RPS19BP1, TMEM123, GPD2, CDV3,
JAKMIP1, DNAJC4, SUGP2, CARS1, MYNN, EPHA6, NPM1, PMM2, MYCBP2, CANT1, SLC12A8, NETO1, NPIPB13, EEA1, CRYBG1, BANK1, RPL9, ZNF532, TMBIM1, SORD, SMCO4, GDPD1, ZNF728, MYO15B, SLC25A43,
CHD7, MYO10, GULP1, ACLY, NFIA, SMARCAL1, NPIPA2, SCARB2, GTF2H1, LSG1, CDK19, NOL3, AMDHD2, JMY, NIBAN2, BICDL2, MAK16, OR51E1, FAM13A, KLKB1, ADAMTS1, SNTB2, EPS8L2, ESCO1, NARS1,
CSDE1, PDP2, RAD23B, CMAS, FSTL1, SFXN2, MAPK10, MPV17L, GLYATL1, NAALADL2, TRPM4, CREB3L4, ZNF616, EIF4E, MSI2, ARFGEF3, XPOT, ALG3, DIDO1, ZNF664, ANK3, SLC9A2, AP1S1, PSMG4, ZBTB45,
GSE1, PUS7L, FXYD3, SLC6A19, NUDT19, PLA2G12A, RDH11, RASSF3, XPNPEP3, PDS5A, CYB5D1, PPRC1, PPIF, TXNDC11, TRIP11, CRACR2B, ZNF462, TRMU, BLOC1S6, SDC4, ARID2, CNOT1, MARVELD1, H3-7, METTL8,
RNF6, ARGLU1, CBR1, CNOT12, H2BC11, ASPSCR1, RAB3D, SLC38A1, APOBEC3F, ADAM18, FAT1, ZBTB16, ZNF146, SINHCAF, MTARC1, H4C15, KCNN2, ARF6, CCDC159, CADM1, STC2, NRIP1, TTC6, MLPH, CA12,
ACKR3, DNAJA2, AEBP2, YARS1, MED16, MID1IP1, PPIL2, NFAT5, RPL6, SLC39A8, AKAP8, CARD14, ZNF254, UFM1, UBE2D3, YIPF3, NDUFC1, PARP10, XRCC2, MAPK11, GPNMB, EARS2, DPH5, SLC10A7, EPN1,
MUSK, LONP2, TMPO, ELMO3, TNS2, ZC3HAV1, RREB1, STK39, APBA2, PROM2, C1QBP, KIAA1671, LRRC59, NEBL, GDF15, DDC, MRPL15, PKP3, UBR5, FBXL17, GNPDA1, CERS4, PTGFR, GHR, ATP8B1,
DDB2, HCN2, PPIL1, LITAF, ZFP82, IMPDH1, SEC31A, PTER, YAP1, FAM111A, LIMK2, SLC44A2, H2BC21, TNRC6B, CHDH, SLC7A11, SMARCA2, DTX3L, SLC16A14, OR2AP1, BRCA1, VARS1, TPD52L1, AADAT, NOB1,
CCDC6, LPP, SPECC1L, IFRD2, ZNF66, CES2, ACACA, CAB39L, CYP4V2, ANKRD52, NOP14, PGAM5, SLAIN1, ABCC6, UBE2L3, UQCRC2, PHKB, OXCT1, STAP2, GNL3, SYTL2, TYRO3, LSM4, RRM1, CCNA2,
CBX6, MTMR2, PTPRM, PHAX, MORC4, DHFR, TRPM2, MAPK6, TRIM68, RANBP2, CFAP69, ZNF714, KARS1, CILK1, MIPEP, PHF14, EPHA3, NDST1, NAP1L1, FRMPD2, ARPC3, RPS4Y1, NIPAL3, TRIM44, CHD9,
THOC5, TBK1, SCO1, FNDC3A, GPT2, SET, DCAF16, URI1, RRP1B, DDX3Y, SBNO2, TMEM192, REX1BD, EIF3A, ZDHHC11, SLC35F2, ISYNA1, JMJD1C, S100A10, XRCC6, ADCY7, XPO6, SRFBP1, ALPK3, PPM1H,
DNASE2B, RASEF, DNAJC12, SRPK1, ZNF608, COG8, MCM3AP, MTCL2, ERGIC2, KCTD15, PLPP6, CXXC5, COASY, JPT2, TRIM27, C6orf132, ZNF43, SLC38A7, PDLIM5, OSBP, SMARCC1, CDK2AP1, PDXDC1, FOLH1, ENDOD1,
CS, TIMM50, CSNK1E, MYO19, AJM1, KL, SEMA3G, HOXA10, SWAP70, LIG4, PES1, RORC, MTUS1, HOMER2, PRMT9, LAD1, IPO5, NWD1, GATD3, ZFYVE21, NMNAT3, KMT5A, MS4A10, CFAP298-TCP10L, DDX56,
AP1G1, PRUNE2, EPPK1, TIMM44, CLUH, MIDEAS, MBNL2, MRPL12, EME2, HIPK3, PLK3, ZNF605, CLCN4, NSD1, ANO7, ERCC4, ITPKB, DTD2, ZNF718, MMACHC, AGPAT3, CTTN, HIVEP1, GOLGA8B, PSD4,
ZNF688, TNPO2, PMS2, VEZT, GUCY1B1, ACTRT3, ZNF839, IDH1, ZNF829, KPNB1, TOX3, OSBPL5, AFF3, GART, ARHGEF37, GSPT1, WSB2, IFT74, LPCAT3, TIMCC, ZNF768, ZNF827, KLHL42, GOLGA3, NUDT8,
ALOX15, EXOSC6, DPP9, LRRTM3, CLSTN1, SKIC2, IL6R, SHMT2, FTSJ3, ZNF33A, DBNDD1, MGLL, SLC31A1, GATAD2A, DUS1L, SHROOM3, H2BC4, AQP3, HERC3, IQCE, HNRNPM, TGIF2, DNAJB12, SYNJ2BP, TRMT10A,
PVR, PXDN, PROB1, NECTIN4, NOP16, CRISP3, ZBTB38, NPBWR1, SEL1L3, PIK3R1, ABCC4, PSORS1C1, ACOT2, E2F3, DCTPP1, SLC39A7, NUP50, TAF15, MPG, NIPSNAP1, H2BC18, LSM14A, ZNF274, NLRP2, POLE,
SERPINB6, SAMD11, BARD1, OSBPL2, MRPL58, LMNB2, BICRAL, TANC1, ERBB3, VPS33A, MBNL1, MCCC2, TBL1Y, COL3A1, PIEZO1, TCF20, EIF5AL1, NEDD4L, MMP16, STEAP2, PAICS, BMPR1B, ZFHX3, POLR3E, DCAF6,
METTL14, PTBP1, FAHD1, ZNF880, CUX1, MINDY1, TAPBP, TOMM22, FZR1, TRIOBP, PPP3CA, VPS35, PLK2, SLC2A12, CD2AP, ERAP1, SNRPA1, IGF1R, MYO6, SAMD9, CASP8, DMTN, MYO5C, PLPP2, HSPA9,
FOXN3, ARHGAP21, NUP93, DCUN1D5, ADM2, REXO2, LDHB, ZIC5, LRBA, SLC35F5, GOT2, ZNF585B, USP3, ARCN1, GUCD1, CCNG2, MLXIP, TRUB2, MCM7, MAPK8IP2, TNRC18, RCN1, RBM47, TXNRD2, TMTC4,
SOWAHB, SLC7A5, PDE10A, PCID2, LRSAM1, MICALL1, PPID, DSC3, CLPX, ADAM9, CNDP2, OAS3, CUEDC1, MLXIPL, EIF4B, TCF7L2, MIURF, MCCC1, ARG2, USP54, KRR1, EVA1B, ALDH6A1, COX4I1, MMAB,
ITGA5, HPN, CUL4A, DGLUCY, KBTBD11, ARHGAP32, TGM3, CFAP97, DGKH, DNAAF5, AARS1, BTBD19, RAB26, SACK1F, MARS1, SMARCD2, MRPL3, R3HDM2, NF2, ZNF783, TBKBP1, NAA25, CHAF1A, SCARB1, SLC11A2,
URB1, ALDH3B2, ESRP2, ADGRG6, KIF21A, LRATD2, DHCR24, PAWR, CALD1, ANKRD17, NADK2, COQ7, RAN
